Gene list: Vitamin K4_HEC-1-A
Species: Homo sapiens
Database: Harmonizome dataset Tahoe Therapeutics Tahoe 100M Perturbation Atlas
Description: Vitamin K4 perturbation in HEC-1-A cell line (Tahoe Therapeutics)
Set type: drug perturbation
Association: gene-drug perturbation associations by differential expression of gene following drug perturbation
Measurement: gene expression by RNA-seq

Increased expression (100):
PRELID2 ANKRD36 PSD3 MACROD2 OSBPL10 LPP ZBTB20 EPC2 AGAP1 DCBLD2 CFAP44 BCAR3 KDM6A DOCK1 PPP6R3 BTBD10 KPNA4 MYEOV NAALADL2 PICALM ATXN1 AFDN FNIP1 SMURF2 GSK3B
PARD3B COA1 NBEA BRIP1 STAU2 GPC5 CLASP2 DOCK3 ASAP1 SMYD3 ZNF638 NFIB METTL15 ERBIN IMMP2L SMCHD1 SVIL NCEH1 SMC5 KIAA1328 RAD51B ANKS1B ATXN7 SP3 GDA
DNAH14 RPTOR FER FSD1L CDC42BPA MMS22L ARHGEF28 CEP128 SCAPER TMCC1 DENND1A ASPM AEBP2 TBC1D5 PCNX1 TRAPPC9 RABGAP1L ANKRD17 FANCL ZNF618 RAPGEF6 DMXL1 RANBP17 VCL DIDO1
PDLIM5 ANKUB1 ANO6 UBR4 ATAD2 ZFC3H1 SGMS1 RNGTT NR2C2 SFMBT1 TFDP1 RTTN BIRC6 EXOC6B NECTIN3 PATJ ZC3H11A POLA1 LRP12 DNHD1 JAZF1 EHMT1 RFC3 IQCJ-SCHIP1 SETX

Decreased expression (100):
- GAPDH (glyceraldehyde-3-phosphate dehydrogenase)
- TMSB10 (thymosin beta 10)
- FTL (ferritin light chain)
- MT2A (metallothionein 2A)
- HSP90B1 (heat shock protein 90 beta family member 1)
- PTMA (prothymosin alpha)
- ACTG1 (actin gamma 1)
- TPT1 (tumor protein, translationally-controlled 1)
- NDRG1 (N-myc downstream regulated 1)
- ENO1 (enolase 1)
- B2M (beta-2-microglobulin)
- RPL35A (ribosomal protein L35a)
- HSPA5 (heat shock protein family A (Hsp70) member 5)
- RPS8 (ribosomal protein S8)
- RPS6 (ribosomal protein S6)
- PKM (pyruvate kinase M1/2)
- RPL19 (ribosomal protein L19)
- RPL23 (ribosomal protein L23)
- RPS19 (ribosomal protein S19)
- RPL31 (ribosomal protein L31)
- RPLP1 (ribosomal protein lateral stalk subunit P1)
- LDHA (lactate dehydrogenase A)
- RPL12 (ribosomal protein L12)
- IGFBP3 (insulin like growth factor binding protein 3)
- S100A10 (S100 calcium binding protein A10)
- HSP90AA1 (heat shock protein 90 alpha family class A member 1)
- PGK1 (phosphoglycerate kinase 1)
- RPL32 (ribosomal protein L32)
- RPS3 (ribosomal protein S3)
- HSP90AB1 (heat shock protein 90 alpha family class B member 1)
- LAMB3 (laminin subunit beta 3)
- ANXA1 (annexin A1)
- CCND1 (cyclin D1)
- KRT7 (keratin 7)
- ANXA2 (annexin A2)
- PABPC1 (poly(A) binding protein cytoplasmic 1)
- RPL34 (ribosomal protein L34)
- RPL11 (ribosomal protein L11)
- RACK1 (receptor for activated C kinase 1)
- RPL28 (ribosomal protein L28)
- TMSB4X (thymosin beta 4 X-linked)
- S100A6 (S100 calcium binding protein A6)
- EIF1 (eukaryotic translation initiation factor 1)
- RPL35 (ribosomal protein L35)
- TPI1 (triosephosphate isomerase 1)
- ERO1A (endoplasmic reticulum oxidoreductase 1 alpha)
- RPLP2 (ribosomal protein lateral stalk subunit P2)
- RPL5 (ribosomal protein L5)
- RPS12 (ribosomal protein S12)
- NUCKS1 (nuclear casein kinase and cyclin dependent kinase substrate 1)
- SEPTIN7 (septin 7)
- APP (amyloid beta precursor protein)
- RPS14 (ribosomal protein S14)
- RPLP0 (ribosomal protein lateral stalk subunit P0)
- RPS16 (ribosomal protein S16)
- EZR (ezrin)
- GNAS (GNAS complex locus)
- P4HA1 (prolyl 4-hydroxylase subunit alpha 1)
- RPL9 (ribosomal protein L9)
- RPS27A (ribosomal protein S27a)
- RPS11 (ribosomal protein S11)
- RPL8 (ribosomal protein L8)
- RPS25 (ribosomal protein S25)
- RPL37A (ribosomal protein L37a)
- YBX1 (Y-box binding protein 1)
- POTEF (POTE ankyrin domain family member F)
- RPS29 (ribosomal protein S29)
- EGR1 (early growth response 1)
- RPL7A (ribosomal protein L7a)
- RPS4X (ribosomal protein S4 X-linked)
- FAM162A (family with sequence similarity 162 member A)
- ZFP36L1 (ZFP36 like 1 zinc finger CCCH-type)
- DDIT4 (DNA damage inducible transcript 4)
- RPS13 (ribosomal protein S13)
- RPL36 (ribosomal protein L36)
- RPL26 (ribosomal protein L26)
- UGCG (UDP-glucose ceramide glucosyltransferase)
- RPS24 (ribosomal protein S24)
- RPL13A (ribosomal protein L13a)
- CANX (calnexin)
- RPS23 (ribosomal protein S23)
- RPS5 (ribosomal protein S5)
- PPP1R15A (protein phosphatase 1 regulatory subunit 15A)
- EEF2 (eukaryotic translation elongation factor 2)
- KDM3A (lysine demethylase 3A)
- TRA2A (transformer 2 alpha homolog)
- WSB1 (WD repeat and SOCS box containing 1)
- WDR45B (WD repeat domain 45B)
- LMAN1 (lectin, mannose binding 1)
- VDAC1 (voltage dependent anion channel 1)
- LOC112694756 (uncharaterized LOC112694756)
- TOP2A (DNA topoisomerase II alpha)
- HSPD1 (heat shock protein family D (Hsp60) member 1)
- DSG2 (desmoglein 2)
- GPRC5A (G protein-coupled receptor class C group 5 member A)
- BHLHE40 (basic helix-loop-helix family member e40)
- NAP1L1 (nucleosome assembly protein 1 like 1)
- RPS15 (ribosomal protein S15)
- RPL38 (ribosomal protein L38)
- RPS10 (ribosomal protein S10)
